# LJP007 HA1E 24H-PHA-767491-1.11

Organism: Homo sapiens
Source: Enrichr library LINCS L1000 Chem Pert
Set type: genes differentially expressed after treatment with a drug or compound
Resource: https://clue.io/

Up-regulated or higher (37):
- TCIM (transcriptional and immune response regulator)
- PRKACB (protein kinase cAMP-activated catalytic subunit beta)
- ADGRE5 (adhesion G protein-coupled receptor E5)
- BAX (BCL2 associated X, apoptosis regulator)
- L1CAM (L1 cell adhesion molecule)
- MBOAT7 (membrane bound acylglycerophosphatidylinositol O-acyltransferase MBOAT7)
- FKBP11 (FKBP prolyl isomerase 11)
- HSPH1 (heat shock protein family H (Hsp110) member 1)
- FLNA (filamin A)
- SPOCK2 (SPARC (osteonectin), cwcv and kazal like domains proteoglycan 2)
- KRT19 (keratin 19)
- HOXA10 (homeobox A10)
- SKP1 (S-phase kinase associated protein 1)
- NEBL (nebulette)
- DIPK1A (divergent protein kinase domain 1A)
- FTH1 (ferritin heavy chain 1)
- CD9 (CD9 molecule)
- PEG10 (paternally expressed 10)
- NRCAM (neuronal cell adhesion molecule)
- SORBS1 (sorbin and SH3 domain containing 1)
- PDE4B (phosphodiesterase 4B)
- MSLN (mesothelin)
- POLG2 (DNA polymerase gamma 2, accessory subunit)
- ZYX (zyxin)
- EGF (epidermal growth factor)
- COL4A6 (collagen type IV alpha 6 chain)
- DHRS7 (dehydrogenase/reductase 7)
- CCND1 (cyclin D1)
- P4HTM (prolyl 4-hydroxylase, transmembrane)
- IRS2 (insulin receptor substrate 2)
- PFKM (phosphofructokinase, muscle)
- GLOD4 (glyoxalase domain containing 4)
- ENDOD1 (endonuclease domain containing 1)
- SCG5 (secretogranin V)
- ITGA3 (integrin subunit alpha 3)
- HSPA1A (heat shock protein family A (Hsp70) member 1A)
- SLC2A3 (solute carrier family 2 member 3)

Down-regulated or lower (104):
ISG15, IFIT1, SERPINA5, KRT5, DCN, RPS6KA2, FBN1, APOD, TFAP2B, DPT, ENPP2, DAPK1, SDC2, MMP9, IDH2, CENPU, NRN1, C3, HMGB2, KLF4, GSN, CILP, AIF1, TPSAB1, MAN1C1,
PHGDH, DAB2, PLPP3, PHACTR2, IRF9, CASP3, ALB, FKBP5, RNASE1, GATM, LOXL1, TMT1A, BLNK, KCTD12, TCTN1, TRIM29, LRRC17, SERPINF1, ACAT2, IL6ST, NT5E, TGFBI, HMGCS1, GPX3, UGT2B15,
TCF4, HMGCS2, AQP1, SLA, PLAGL1, RGL1, MAFB, TPSB2, CCL19, RNF128, TPBG, F13A1, COQ8A, PCDH9, CXCL9, GLRX, MX1, IER3, INSIG1, PLS3, CD200, SCML1, CREG1, MXRA8, RDX,
SCD, ITM2A, GPNMB, PTGDS, HERC6, PDGFRA, ABCA8, SERPINE1, CST3, PLA2G2A, GLUL, CHN2, CSF2RB, ADI1, CXCL10, THBS2, BZW2, LTF, MSMO1, SC5D, CLIC3, FLRT2, SQLE, NFKBIA, STAT1,
G0S2, CDKN2C, MTSS1, KRT6B
